Pyridoxine Glutathione Pkm2-Mediated Transactivation GSE143164 1
Mus musculus, Enrichr library RNAseq Automatic GEO Signatures Mouse

Study: GSE143164
Set type: genes differentially expressed between conditions of a GEO RNA-seq study

Up-regulated or higher (250):
Abracl, Acp1, Aldh1a1, Anp32a, Anxa1, Ap1s1, Apex1, Arpc4, Arpc5, Arxes2, Asah1, Ass1, Atp5f1b, Atp5f1c, Atp5mc3, Atp5mk, Atp5pb, Atp6ap2, Atp6v0b, Atp6v1e1, Bcap31, Bgn, Btf3l4, C1qtnf5, Calm2,
Capza2, Capzb, Ccdc85b, Cct8, Cd63, Cdc20, Cdc42, Cdca3, Cdca8, Cdk4, Cetn3, Cfl1, Ckb, Clic1, Commd3, Cox6c, Cox7c, Coxfa4, Crlf1, Cryab, Cstb, Cuta, Dbp, Degs1, Dstn,
Dynlrb1, Dynlt3, Eef1g, Eif4a1, Eif4ebp1, Eif5a, Esd, F3, Fh1, Fkbp1a, Fkbp3, Ftl1, Fxyd6, Gabarap, Gatad1, Gdi2, Gm10053, Gm10123, Gm10175, Gm10275, Gm12895, Gm12896, Gm12918, Gm14434, GM15662,
GM20390, Gm5641, Gm7536, Gm9843, Gng5, Gpx3, Gpx4, Gpx8, H2ax, H2az1, H3f3a, H3f3b, Hes1, Hint1, Hmga1, Hmgb1, Hmgb2, Hmgb3, Hmgn1, Hmgn2, Hnrnpab, Hnrnpk, Homer3, Hprt1, Id2,
Idi1, Ifit3, Igfbp2, Igfbp3, Il13ra1, Ilkap, Islr, Kif2c, Kpna2, Laptm4a, Lars2, Lgals1, Lgals3, Lpar6, Manf, Mcm7, Micu2, Morf4l1, Mpv17l2, Mrip-ps, Mrps6, Msmo1, mt-Atp6, mt-Atp8, mt-Co1,
mt-Co2, mt-Co3, mt-Cytb, mt-Nd1, mt-Nd2, mt-Nd4, mt-Nd4l, mt-Nd5, mt-Nd6, Mxra7, Myl12a, Ndufb6, Ndufc2, Ndufv2, Ngly1, Npc2, Npm1, Nsg1, Ociad2, Id3, P3h4, Pbk, Phgdh, Polr1d, Ppia,
Ppp1ca, Prdx1, Prelid1, Prss23, Psmc1, Psmd14, Psmd8, Ptrh1, Ran, Rbm3, Rer1, Rhoc, Rnaset2b, RP23-402O17.1, Rpl11, Rpl13, Rpl13a, Rpl14, Rpl15-ps3, Rpl18, Rpl21, Rpl22, Rpl23a, Rpl24, Rpl27-ps3,
Rpl28, Rpl32, Rpl35, Rpl35a, Rpl39, Rpl4, Rpl6, Rpl9, Rps13, Rps19, Rps2, Rps20, Rps23-ps1, Rps25, Rps27a, Rps27l, Rps3a1, Rps4x, Rps7, Rps8, Rps9, Rpsa, Rrm2, Rtn4, S100a10,
Sap18b, Scand1, Selenof, Selenok, Serbp1, Serpine1, Sgk1, Slc25a4, Slc25a5, Slc3a2, Snapin, Spcs1, Spg21, Ssb, Stmn1, Sub1, Tagln2, Tax1bp3, Tceal8, Tceal9, Thy1, Timm17a, Timp1, Tma7, Tmbim4,
Tmsb10, Tmsb4x, Tnfrsf12a, Tpt1, Tuba1b, Tubb5, Txn1, Uap1l1, Ube2d3, Ube2n, Ube2s, Ugp2, Vdac1, Vdac2, Vdac3, Vmp1, Vopp1, Vps26a, Vps35, Wdr36, Ybx1, Yeats4, Yif1b, Ywhaq, Zfp781b

Down-regulated or lower (250):
2610005L07Rik 2900026A02Rik Abca1 Abca2 Abca7 Abcc5 AC152063.15 Adamtsl1 Adcy6 Adgrv1 Ago2 Ago3 Agrn Ahdc1 Ahnak Akap13 Akap9 Amotl1 Ankrd10 Ankrd11 Ankrd52 Apc2 Arhgef12 Arid1a Ash1l
Atn1 Atp11a Atp2b4 Atrx Baz2a Baz2b Bcl9 Bicra Birc6 Bltp1 Bod1l Bptf Brd4 Brwd1 Btbd7 C3 Cachd1 Cbl Ccdc136 Ccdc157 Ccdc88c Cdc42bpb Cdc42bpg Cdk6 Celsr1
Celsr2 Cep164 Cep350 Cfap44 Cfap54 Chd2 Chd3 Chd6 Chd7 Cntrl Cplane1 Crb2 Crebbp Crtc3 Csmd1 Cul9 Daam2 Dapk1 Dchs1 Dnah9 Dnal1 Dnmt3a Dst Dync1h1 Ep300
Ep400 Etnk1 Fasn Fat1 Fat3 Fat4 Fbxl18 Fbxl20 Fgd3 Flnc Foxo3 Frem2 Fyco1 Gigyf1 Gm28035 Gm3055 Gm42927 Golga4 Golgb1 Gpatch8 Gtf3c1 Hdac4 Hectd4 Heg1 Helz
Herc1 Herc2 Hipk1 Hipk2 Hivep3 Hook3 Hspg2 Htt Huwe1 Igf1r Igf2r Il6st Ino80d Ints1 Iqsec1 Irs1 Kcnc3 Kdm6b Kif13b Kif1b Kif21a Kmt2a Kmt2c Kmt2b Kmt2d Krabd3
Lama5 Lamb2 Leng8 Lrp1 Lrp2 Lrp4 Macf1 Madd Map1a Map1b Mapk8ip3 Mapkbp1 Mbd6 Mdm4 Mdn1 Med13l Megf8 Mycbp2 Myh14 Myh9 Nbeal1 Ncor2 Neurl4 Nfat5 Nktr
Nopchap1 Notch1 Notch2 Nova2 Npas4 Nr2f1 Numa1 Nwd1 Ogt Pbxip1 Pclo Pcnt Pdgfrb Pdzd2 Peg3 Phc3 Phf3 Plagl1 Plec Plxna1 Plxnb1 Plxnb2 Polr2a Pou2f1 Ppp1r12b
Prex1 Pkd1 Prrc2b Prrc2c Ptch1 Ptpn14 Ptprf Rapgef2 Rbm33 Rere Rfx3 Rnf213 Safb Safb2 Samd4 Sash1 Scd1 Scd2 Scube3 Sesn3 Setd1b Shroom3 Sipa1l3 Slc1a2 Slc5a3
Smarca2 Smg1 Socs7 Sorl1 Spaca6 Spen Sptbn1 Srcap Srebf1 Srek1 Srgap3 Srrm2 Stab1 Stox2 Stx16 Syne1 Syne2 Syngap1 Szt2 Tet3 Tln1 Tmem72 Tmod2 Tnrc18 Tnrc6b
Trim46 Trim56 Trrap Ttbk2 Ttc28 Ubn2 Ubr4 Ubr5 Utrn Vps13d Wdfy3 Xrcc3 Ylpm1 Zbtb20 Zbtb37 Zc3h13 Zfhx2 Zfp106 Zfp236 Zfp462 Zfp609 Zfp704 Znfx1 Zzef1
